Organism: Rattus norvegicus
Source: Enrichr library DrugMatrix
Set type: genes differentially expressed in rat or human cells and tissues after a compound
Resource: https://ntp.niehs.nih.gov/drugmatrix/

Up-regulated or higher (292):
A2m, Aadac, Aasdhppt, Abcb11, Abhd14b, Abhd2, Acaa1b, Acox2, Adi1, Agt, Agxt2, Akap4, Akr1c14, Akr1d1, Alad, Alas2, Alb, Ang, Aox1, Apcs, Apoa1, Apoa2, Apoa5, Araf, Arf4,
Arf5, Arg1, As3mt, Asgr1, Atp2b1, Atp5mf, Atp5pb, Avpr1a, Bcas2, Bri3, Bsg, C1qa, C1qb, C1qc, C1s, C2, C3, C4bpb, C5h1orf210, C5h1orf50, C9, Ca3, Cars1, Ccl22, Ccl6,
Cd302, Cdc42, Cdc50a, Cdh1, Cdo1, Cept1, Cfi, Chpt1, Churc1, Cisd1, Clpx, Clta, Clu, Commd5, Comt, Cp, Creg1, Crot, Csde1, Cstb, Cth, Ctla2a, Ctsd, Cxcl1, Cxxc5,
Cyp2a2, Cyp2c6, Cyp2e1, Cyp3a23-3a1, Cyp51, Cyp7a1, Decr1, Depp1, Dmac1, Dmgdh, Dnajb9, Dpp4, Dpys, Dram2, Dusp7, Ebp, Ebpl, Echs1, Eci3, Ehhadh, Ei24, Emc3, Enpp2, Ethe1, F10,
F5, Fabp7, Fads1, Fads2, Fcgrt, Fgb, Fkbp1a, Fmo1, Fmo3, Fth1, Gabarap, Gadd45a, Gamt, Gart, Gc, Gchfr, Gdf15, Gdi2, Gjb1, Gk, Glul, Glyatl2, Gne, Gsap, Gsr,
Hacd2, Hacl1, Havcr1, Hcfc1r1, Hmgb1, Hmgn1, Hpn, Hprt1, Hsbp1, Hsd17b12, HSD3B, Hspa8, Icam1, Id2, Il6r, Itih4, Jade1, Junb, Kank1, Klkb1, Kynu, Lamp1, Lamp2, Lamtor2, Lcn2,
Lgals8, Lhpp, Lipc, Lrp11, Lrpap1, Man1a1, Mbl1, Mpst, Mrpl27, Mrpl43, Mrpl53, Mrps27, Mrps7, Mtarc1, Mtpn, Mtss1, Mtx2, Mxd4, Ndfip1, Ndufs2, Ndufs7, Nfib, Nipsnap1, Nlrp6, Nme2,
Nme3, Nnt, Npc2, Npm1, Nqo1, Nt5e, Nudt21, Nudt4, Oaf, Orm1, P4hb, Pabir1, Pacc1, Paics, Pdia3, Pemt, Perp, Pgk1, Pigr, Pigu, Pkp2, Plac8, Plbd1, Plbd2, Plg,
Pc, Pon2, Ppp2r1b, Proc, Prph, Psma1, Psma6, Psme1, Ptgr1, Pts, Pxmp2, Qki, Rab5if, Rad23b, Raly, Rbm25l1, Rbp1, Rdh7, Reln, Rexo4, RGD1564906, Rida, Rnd2, Rnf128, Rnls,
Rpl18, Rpl6, Rps8, Rrbp1, S100a13, Sccpdh, Scp2, Sdf2l1, Sdhd, Selenop, Serpina10, Serpina3c, Serpina3n, Serpind1, Slc10a1, Slc27a2, Slc37a4, Slc38a3, Slc40a1, Slc6a13, Smim14, Snrpel1, Snx2, Snx5, Sod1,
Son, Sorbs2, Spp2, Srsf11, Stard10, Stradb, Suclg1, SULT1C1, Sult1e1, Sult2a1, Tarbp2, Tgoln2, Timm23, Tm4sf4, Tmbim6, Tmed9, Tmem135, Tmem176a, Tmem205, Tmem98, Tpsb2, Tpt1, Trappc5, Tsc22d1, Tsen34,
Tspan12, Tusc3, Ube2g1, Ubl3, Ugp2, UGT1A6, Upb1, Uqcrh, Vmp1, Vtn, Wbp1l, Wsb2, Xirp1, Xylb, Ybx3, Yipf4, Zeb1

Down-regulated or lower (308):
Abat, Abcc6, Abi1, Acaa2, Acadl, Acadm, Acly, Acsl1, Acsl4, Acta2, Actl6a, Acy1, Adh1c, Adtrp, Agpat2, Ahcy, Akr1a1, Akr7a3, Ammecr1l, Anapc11, Ap2m1, Apoc1, Apoe, Asic3, Tat,
Atp5f1a, Atp5mc1, Atp5mc2, Atp5mc3, Azgp1, Baat, Babam2, Bckdhb, Bola1, Btf3, C18h18orf32, Calm3, Capn15, Cavin3, Cbs, Ccdc47, Cd8b, Cdh17, Cdkn1a, Ces1c, CES5, Cisd3, Cldn3, Clk4, Cmbl,
Cmc1, Cmtr1, Coa5, Copa, Cops4, Cox18, Cox5a, Cox7b, Cpb2, Cpq, Creld2, Crem, Csad, Ctdsp1, Cxcl12, Cyb5a, Cycs, Cyp1a2, Cyp2c11, Cyp2c22, Cyp3a18, Cyp4f6, Dab2ip, Ddc, Dgat2,
Dhrs1, Dnase1l3, Uox, Dnpep, Dpagt1, Dus1l, Echdc2, Eef1b2, Eef2, Egfr, Eif2s1, Eif4a1, Eif4g2, Eif5, Elp2, Ephx1, Ephx2, Faap24, Fabp1, Fahd2a, Fam98a, Fasn, Fbp1, Fbxw5, Fetub,
Fmc1, Ftcd, G6pc1, Gbe1, Gclc, Ghdc, Glod5, Gnai3, Gnmt, Gnpnat1, Gpat4, Grhpr, Gstm1, Gstt3, Haao, Hadh, Hal, Helz2, Hmga2, Hmgcr, Hmgcs1, Hnrnpk, Hnrnpm, Hp, Hrg,
Hsd17b2, Hspa5, Hspe1, Htra1, Ibsp, Idi1, Inhbe, Insyn1, Ip6k1, Itpa, Kdelr2, Kgd4, Khk, Lage3, Lcat, Ldha, Lman1, Lman2l, LOC302085, Macrod1, Magt1, Manf, Mat1a, Mcee, Me1,
Mfsd2a, Mgat3, Mgat4b, Mgst1, Mif, Mocs1, Mrpl11, Mrpl17, Mrpl28, Mrpl32, Mrps23, Mrps28, Mrps5, Msmo1, Msrb1, Mst1, Mtarc2, Mvd, Mvk, Nap1l4, Napa, Ndufa10l1, Ndufb5, Ndufb8, Nedd8,
Nfe2l2, Nit1, Nit2, Nlgn2, Nploc4, Nrep, Nsdhl, Nsun2, Nubp1, Osgin1, Oxa1l, Papss2, Pbld1, Pccb, Pck1, Pdia4, Pdia5, Pecr, Pet100, Pfdn1, Pgam1, Pgap6, Phb2, Pitpnb, Pklr,
Plekhf1, Pmvk, Pon1, Popdc2, Ppa1, Ppp1r3c, Prodh2, Prps1, Psma5, Psmb3, Psmc2, Psmc4, Psme4, Pttg1ip, Puf60, Rab17, Rab29, Rack1, Ran, Rarres2, Rbbp7, Rbm10, Rbm8a, Retsat, RGD1561181,
RGD1565157, Rnase4, Rnf10, Rpl10, Rpl10a, Rpl12, Rpl23, Rpl32, Rpl39, Rps11, Rps15, Rps17, Rps19, Rps20, Rps6, Rraga, Samm50, Sar1b, Sc5d, Scarb1, Sdhb, Sds, Sec11c, Sec22b, Serf2,
Serp1, Sert1, Sf3b2, Shmt2, Slc22a18, Slc22a7, Slc25a25, Slc25a30, Slc39a4, Slco2b1, Sltm, Smad5, Snw1, Sparc, Srsf5, Stac3, Stat2, Stmn1, Sumo3, Sypl1, Tacr1, Tars1, Tbca, Tbce, Tcp1,
Tent2, Tfam, Tfrc, Tln2, Tmed10, Tmem14c, Tmem150a, Tmem256, Tmem97, Tollip, Trap1, Tsen15, Tsku, Tst, Ttc1, Tubb4b, Txn1, Ube2l6, Ugdh, Ugt2b15, Uqcrc2, Urah, Urod, Use1, Uso1,
Usp3, Vdac2, Vkorc1, Vps51, Vrk3, Wbp2, Wfdc2, Zfp36l1

Set: Citalopram-90 mg/kg in Corn Oil-Rat-Liver-1d
